MIR148B OE human GSE26662 sample 2331
Homo sapiens, Enrichr library Gene Perturbations from GEO

Study: GSE26662
Set type: genes differentially expressed after knockdown, knockout, mutation or overexpression of the named gene
Resource: http://www.ncbi.nlm.nih.gov/geo/

Up-regulated or higher (313):
ACAT2, ADM, ADRB2, ALYREF, AMD1, AMOTL2, ANKRD1, ATF4, ATP13A3, ATP1B1, ATP1B3, ATP5MC3, ATP5MG, ATP6V0E1, B4GALT1, BEX3, BIRC5, BLMH, BRIX1, BTG3, C1QBP, C4BPB, CALM2, CAPN2, CAPZA1,
CCN1, CCN2, CCT2, CCT4, CCT5, CCT7, CDC5L, CDCA8, CDK6, CENPU, CHCHD1, CHSY1, CKS1B, CKS2, CMBL, CMSS1, CNP, COL13A1, COPRS, COPS3, CSE1L, CTNNAL1, CTPS1, CYCS, CYRIB,
DAP3, DCUN1D5, DDIT4, DDX21, DDX27, DDX39A, DDX5, DEK, DKK1, DLC1, DNAJA1, DUSP12, DYNLL1, E2F3, EBNA1BP2, EEF1B2, EFTUD2, EHD1, EID1, EIF1, EIF1AX, EIF3A, EIF3D, EIF3E, EIF3H,
EIF3J, EIF3M, EIF4A3, EMC8, EML4, ETF1, EZH2, FADD, FBL, FDPS, FHL2, FOXRED1, FSTL1, G0S2, GADD45A, GAR1, GCN1, GFPT2, GLRX3, GMNN, H2AX, H2AZ1, H2AZ2, H3-3A, H3-3B,
H3-4, H3-5, H3C13, H4C13, H4C2, H4C3, HEBP1, HGSNAT, HINT1, HMGB1, HMGB2, HMGN1, HMGN2P46, HNRNPA1, HNRNPA1L2, HNRNPF, HNRNPM, HNRNPR, HSF1, HSP90AA1, HSPA4, HSPE1, HSPH1, IDI1, IER2,
IER3, IL11, IL4R, ILDR1, ILF2, JPT1, KHSRP, KNSTRN, KPNA2, KRT10, KRT18, KRT18P55, LAMB3, LBX1, LDHB, LOXL2, LYAR, MANF, MARCKS, MAT2A, MCM3, MCM7, MDH1, METAP2, METTL15,
MICAL2, MLH1, MORC4, MRPL19, MRPL32, MRPS24, MRPS9, MSH6, MZT2B, NACA, NACA2, NBPF15, NCAPG, NCOR2, NDUFA6, NDUFC2, NECTIN2, NFE2L1, NOC3L, NOL7, NOP56, NOTCH2, NPM1, NUCLEOLIN, NUDCD2,
NUP62, NXT1, OAZ1, ODC1, OIP5, OSTC, P3H2, PABPC1, PABPC3, PAGR1, PAIP2, PALM2AKAP2, PARK7, PCLAF, PCSK9, PEBP1, PFDN6, PHLDA2, PLK2, PLXNA1, PNP, POP7, PPIF, PPIL1, PPP1CC,
PPP1R14B, PRDX1, PRDX4, PRPS1, PSAT1, PSMA5, PSMA6, PSMB1, PSMB4, PSMC1, PSMC6, PSMD3, PSMD7, PSMG1, PTDSS1, PTP4A2, PTRH2, PTX3, PWP1, RAB35, RAB5IF, RAD21, RAN, RANBP1, RAP1B,
RCN3, RELL1, RGS10, RPA1, RPL11, RPL14, RPL22L1, RPL23, RPL23AP82, RPL26, RPL27, RPL28, RPL36AL, RPL5, RPL7, RPL7A, RPLP0P2, RPLP1, RPLP2, RPS10P7, RPS12, RPS14, RPS17, RPS2, RPS20P27,
RPS23, RPS24, RPS29, RPS7P5, RRP36, RTCA, RTRAF, SAE1, SAP30, SCHIP1, SDF2L1, SEC13, SEC61B, SELENOH, SERBP1, SLC16A3, SLC20A1, SLC25A24, SLC25A3, SLC25A5, SMAGP, SNAPC1, SNRPA1, SNRPC, SNRPD1,
SNRPD3, SRPK1, SRPRA, SRSF3, SRSF9, SSR2, SSRP1, STK40, STRAP, SUB1, TARDBP, TARS1, TBCA, TCP1, TDG, TIMCC, TIMM13, TK1, TMBIM6, TRA2B, TUBA1C, TUBB6, TXNDC5, TXNL1, U2AF1,
UBE2E3, UBOX5, UPF1, UQCRH, USP1, UTP18, VDAC2, WDR45B, XRCC6, YWHAG, YWHAQ, ZNF727, ZWINT

Down-regulated or lower (287):
ABR, ACADVL, ACBD6, ACTB, AKR1B1, AKR1C3, ALDOA, ANAPC11, ANKK1, ANXA2, ARHGAP33, ARL6IP4, ARPC2, ATP10B, ATP1A1, ATP5F1B, ATP5MC2, ATP5MK, ATP5PD, ATP6V1F, AXL, B2M, BAG6, BCAM, BCAP31,
BLTP2, BOLA2B, BRI3, C19orf33, CACNA1I, CALR, CAPG, CARD19, CCDC85B, CCNB1, CCNI, CCT3, CCT6A, CD63, CENPF, CHMP2A, CLTA, COA3, COL6A1, COX5B, COX6B1, COX6C, COX7A2, COX8A, CSTB,
CTSA, CUL9, DAZAP2, DNAJC9, DUSP23, DYNC1H1, ECHS1, ECI2, EDARADD, EEF1G, EIF3I, EIF3K, EIF6, ELOB, EMP1, EMP3, ENO1, EPDR1, ERRFI1, EXOC3L2, FAU, FTH1, FTHL17, FTL, GADD45GIP1,
GAPDH, GBP3, GGT6, GLRX5, GPX1, GPX4, GRN, GSN, GSTM3, GSTP1, H1-2, HCFC1R1, HCN4, HLA-A, HLA-B, HLA-C, HLA-E, HLA-F, HLA-G, HLA-H, HLA-J, HMGN2, HOXA3, HSPB1, IFI27L1,
IFI27L2, IFIT1, IFITM2, IFITM3, IFITM5, ISG15, ISG20, ITPR3, KCNN4, KIF2C, KLC3, KLK3, KRT19, LAGE3, LAMB2, LAMP1, LAMTOR5, LBR, LCE1D, LDLR, LGALS1, LGALS3, LINC00304, LMNA, LOC100128775,
MACROH2A1, MCRIP1, MEA1, MGC10814, MIEN1, MORF4L1, MRPL41, MT1A, MT1B, MT1E, MT1G, MT1H, MT1L, MT1X, MT2A, MTRNR2L6, MVP, MYL12B, MYL6, NAA38, NBPF19, NDUFA1, NDUFA11, NDUFA13, NDUFAF3,
NDUFB8, NDUFS8, NDUFV1, NEDD8, NHERF2, NIBAN2, NME2, NPC2, OCIAD2, OGFR, PDIA3, PDZD7, PFKP, PKM, PLAAT3, PLAAT4, PLAU, PLP2, PLSCR3, PORCN, POTEE, POTEM, PPDPF, PPIA, PRAG1,
PRDX5, PRDX6, PRNP, PRPF6, PRPF8, PSMB9, PSME1, QSOX1, RAB34, RABAC1, RAC2, RACK1, RCOR2, REPIN1, RHOC, RNASEH2C, RNH1, ROMO1, RPIA, RPL10A, RPL10L, RPL12, RPL13, RPL19, RPL19P12,
RPL27A, RPL3, RPL36, RPL37A, RPL38, RPL8, RPS10, RPS11, RPS16, RPS18, RPS21, RPS2P32, RPS3, RPS4X, RPS6, RTN4, RUFY1, S100A13, S100A16, S100A2, S100A4, S100A6, SAP25, SELENOF, SERF2,
SH3BGRL3, SKP1, SLC10A3, SLC25A6, SLC2A1, SLC35B2, SLC35E4, SLC39A13, SMIM29, SMS, SNHG5, SNORA78, SNRNP200, SNRPD2, SOX3, SPINT2, SQOR, SQSTM1, SRP14, SSR4, STRA13, TALDO1, TAX1BP1, TCIRG1, TGFBR2,
THOP1, TIMP2, TLE1, TMA7, TMEM147, TMEM14C, TMEM175, TMEM205, TMEM256, TMEM258, TMEM263, TMEM50A, TMEM9B, TMSB10, TMSB4X, TNFAIP2, TNNT1, TPSG1, TRAPPC4, TRAPPC5, TRMT5, TUBA1B, TUBB, TUBB4B, TUFM,
TXNIP, UBA52, UBL5, UBXN1, VAMP8, VPS28, WASH2P, WDR6, YIF1A, YWHAB, ZNF579, ZNHIT1
